# oxybutynin-6770

Organism: Homo sapiens
Source: Harmonizome dataset CMAP Signatures of Differentially Expressed Genes for Small Molecules
Set type: small molecule perturbation
Association: gene-small molecule associations by differential expression of gene following small molecule perturbation
Measurement: gene expression by microarray

Increased expression (100):
- IFIH1 (interferon induced with helicase C domain 1)
- FOS (Fos proto-oncogene, AP-1 transcription factor subunit)
- TNFAIP3 (TNF alpha induced protein 3)
- EFNB3 (ephrin B3)
- CHKB (choline kinase beta)
- DDIT4 (DNA damage inducible transcript 4)
- SPAG6 (sperm associated antigen 6)
- CDKAL1 (CDKAL1 threonylcarbamoyladenosine tRNA methylthiotransferase)
- LY6G6C (lymphocyte antigen 6 family member G6C)
- IFIT2 (interferon induced protein with tetratricopeptide repeats 2)
- BIN1 (bridging integrator 1)
- HERC5 (HECT and RLD domain containing E3 ubiquitin protein ligase 5)
- BORCS6 (BLOC-1 related complex subunit 6)
- VIPR1 (vasoactive intestinal peptide receptor 1)
- DEF6 (DEF6 guanine nucleotide exchange factor)
- LAMC2 (laminin subunit gamma 2)
- HAUS5 (HAUS augmin like complex subunit 5)
- EGR1 (early growth response 1)
- TRPM1 (transient receptor potential cation channel subfamily M member 1)
- TJAP1 (tight junction associated protein 1)
- BTN3A1 (butyrophilin subfamily 3 member A1)
- ELL (elongation factor for RNA polymerase II)
- PLXND1 (plexin D1)
- MAFF (MAF bZIP transcription factor F)
- NUP88 (nucleoporin 88)
- ATF3 (activating transcription factor 3)
- KRT19P2 (keratin 19 pseudogene 2)
- IGHG1 (immunoglobulin heavy constant gamma 1 (G1m marker))
- TNPO2 (transportin 2)
- RND1 (Rho family GTPase 1)
- ZSCAN26 (zinc finger and SCAN domain containing 26)
- GSAP (gamma-secretase activating protein)
- PMAIP1 (phorbol-12-myristate-13-acetate-induced protein 1)
- TMEM63A (transmembrane protein 63A)
- CXCR4 (C-X-C motif chemokine receptor 4)
- ATP6V0A2 (ATPase H+ transporting V0 subunit a2)
- RIGI (RNA sensor RIG-I)
- HUS1 (HUS1 checkpoint clamp component)
- GRM1 (glutamate metabotropic receptor 1)
- DDIT3 (DNA damage inducible transcript 3)
- ETV4 (ETS variant transcription factor 4)
- IFIT3 (interferon induced protein with tetratricopeptide repeats 3)
- IRF1 (interferon regulatory factor 1)
- OASL (2'-5'-oligoadenylate synthetase like)
- OAS1 (2'-5'-oligoadenylate synthetase 1)
- KIAA0040 (KIAA0040)
- HRK (harakiri, BCL2 interacting protein)
- GGA3 (golgi associated, gamma adaptin ear containing, ARF binding protein 3)
- ATF5 (activating transcription factor 5)
- KDM4B (lysine demethylase 4B)
- HIPK2 (homeodomain interacting protein kinase 2)
- TACR3 (tachykinin receptor 3)
- SAYSD1 (SAYSVFN motif domain containing 1)
- NUDT7 (nudix hydrolase 7)
- H1-4 (H1.4 linker histone, cluster member)
- CACNG1 (calcium voltage-gated channel auxiliary subunit gamma 1)
- EWSR1 (EWS RNA binding protein 1)
- DDR1-DT (DDR1 divergent transcript)
- DUSP9 (dual specificity phosphatase 9)
- TLR2 (toll like receptor 2)
- BIRC3 (baculoviral IAP repeat containing 3)
- DNAJB12 (DnaJ heat shock protein family (Hsp40) member B12)
- UPK3B (uroplakin 3B)
- IFIT1 (interferon induced protein with tetratricopeptide repeats 1)
- SLC67A1-AS (SLC67A1 antisense RNA)
- LMF1 (lipase maturation factor 1)
- INHBE (inhibin subunit beta E)
- XRCC4 (X-ray repair cross complementing 4)
- MBNL3 (muscleblind like splicing regulator 3)
- WDR62 (WD repeat domain 62)
- FSCN1 (fascin actin-bundling protein 1)
- TM4SF1 (transmembrane 4 L six family member 1)
- ATP2B2 (ATPase plasma membrane Ca2+ transporting 2)
- MTA2 (metastasis associated 1 family member 2)
- VASH2 (vasohibin 2)
- ADCK2 (aarF domain containing kinase 2)
- CD52 (CD52 molecule)
- PCNX1 (pecanex 1)
- FGF6 (fibroblast growth factor 6)
- SEMA3F (semaphorin 3F)
- IMPG2 (interphotoreceptor matrix proteoglycan 2)
- IKBKE (inhibitor of nuclear factor kappa B kinase subunit epsilon)
- SCGB2A2 (secretoglobin family 2A member 2)
- LPL (lipoprotein lipase)
- PLD3 (phospholipase D family member 3)
- SLC9A7 (solute carrier family 9 member A7)
- CDK14 (cyclin dependent kinase 14)
- PVR (PVR cell adhesion molecule)
- CHAC1 (ChaC glutathione specific gamma-glutamylcyclotransferase 1)
- PDE4A (phosphodiesterase 4A)
- CLCN7 (Cl-/H+ antiporter 7)
- DCTN1 (dynactin subunit 1)
- CCL5 (C-C motif chemokine ligand 5)
- PMS2P2 (PMS1 homolog 2, mismatch repair system component pseudogene 2)
- PARP12 (poly(ADP-ribose) polymerase family member 12)
- TEX15 (testis expressed 15, meiosis and synapsis associated)
- PPP1R15A (protein phosphatase 1 regulatory subunit 15A)
- NALF1 (NALCN channel auxiliary factor 1)
- BMP1 (bone morphogenetic protein 1)
- KCNJ5 (potassium inwardly rectifying channel subfamily J member 5)

Decreased expression (98):
ZNF250, PARP16, CBX8, NIPAL2, MAGI1, ZBTB39, KLF3, PIP5K1A, SIGMAR1, SPATA7, WDCP, MTERF4, POMGNT1, TMEM53, SLC35F6, FLRT3, CLUHP3, PPP1R3C, BICRA, TLN1, VCPIP1, TSPAN5, POMT2, ZNF227, TNS2,
PLD2, SMR3A, UBXN8, H2BC4, FAM30A, RBM42, GAMT, VGF, FBXL12, RFTN1, RNPEPL1, SIRAL2, ZNF428, TRAIP, NNAT, ZKSCAN4, MED9, CCP110, ANKFY1, CRYBB2P1, ZNF768, ACAD10, PAFAH1B2, SLIT2, DOCK1,
RAB8B, MXD3, CLK2, UGGT2, DIP2A, MECR, APOLD1, TTBK2, GPR27, GID4, SLC25A21, NDE1, RPAP1, ANXA2P3, OR7E156P, ATAD3A, TPST2, METTL2B, R3HCC1L, FBXL6, CORT, KAT2A, GATA4, SLC46A3, VN1R1,
NEK11, KDM7A, COMMD10, RGS2, ALPK1, S100A4, GIT1, FKBP5, STK16, NPM3, MPC1, IFI6, LYRM9, CD79B, WDR91, TMC5, H1-3, CBL, ETAA1, MEFV, TBX19, CRELD1, TMEM39B
